BRD-K29392278
Homo sapiens, Harmonizome dataset LINCS L1000 CMAP Chemical Perturbation Consensus Signatures

Set type: small molecule perturbation
Association: gene-small molecule associations by differential expression of gene following small molecule perturbation
Measurement: gene expression by L1000 assay

Increased expression (112):
- ANXA13 (annexin A13)
- TGFBR2 (transforming growth factor beta receptor 2)
- SGCA (sarcoglycan alpha)
- LDB3 (LIM domain binding 3)
- ZFP36L1 (ZFP36 like 1 zinc finger CCCH-type)
- NSDHL (NAD(P) dependent 3-beta-hydroxysteroid dehydrogenase NSDHL)
- ZNF556 (zinc finger protein 556)
- SLC27A2 (solute carrier family 27 member 2)
- PARD6B (par-6 family cell polarity regulator beta)
- FADS3 (fatty acid desaturase 3)
- MAP7 (microtubule associated protein 7)
- CASP2 (caspase 2)
- CLN5 (CLN5 lysosomal BMP synthase)
- CASS4 (Cas scaffold protein family member 4)
- ITSN1 (intersectin 1)
- CAVIN2 (caveolae associated protein 2)
- SLC2A11 (solute carrier family 2 member 11)
- GAL3ST1 (galactose-3-O-sulfotransferase 1)
- C1orf116 (chromosome 1 open reading frame 116)
- APOM (apolipoprotein M)
- WFDC1 (WAP four-disulfide core domain 1)
- TCL1B (TCL1 family AKT coactivator B)
- WWP1 (WW domain containing E3 ubiquitin protein ligase 1)
- INSIG1 (insulin induced gene 1)
- LMTK1 (lemur tail kinase 1)
- CTIF (cap binding complex dependent translation initiation factor)
- IL3 (interleukin 3)
- GRHPR (glyoxylate and hydroxypyruvate reductase)
- PGRMC2 (progesterone receptor membrane component 2)
- KANSL1L (KAT8 regulatory NSL complex subunit 1 like)
- LSS (lanosterol synthase)
- ALDH1A1 (aldehyde dehydrogenase 1 family member A1)
- HACD1 (3-hydroxyacyl-CoA dehydratase 1)
- SF3B4 (splicing factor 3b subunit 4)
- PHYH (phytanoyl-CoA 2-hydroxylase)
- MPZL2 (myelin protein zero like 2)
- MTCL1 (microtubule crosslinking factor 1)
- EVX1 (even-skipped homeobox 1)
- MAP3K1 (mitogen-activated protein kinase kinase kinase 1)
- NIPAL3 (NIPA like domain containing 3)
- GAB1 (GRB2 associated binding protein 1)
- HNF4G (hepatocyte nuclear factor 4 gamma)
- OPTN (optineurin)
- MVD (mevalonate diphosphate decarboxylase)
- NKX2-8 (NK2 homeobox 8)
- OPN1SW (opsin 1, short wave sensitive)
- VIL1 (villin 1)
- TRIM15 (tripartite motif containing 15)
- MBNL2 (muscleblind like splicing regulator 2)
- ABHD4 (abhydrolase domain containing 4, N-acyl phospholipase B)
- WDR4 (WDR4 tRNA N7-guanosine methyltransferase non-catalytic subunit)
- A1CF (APOBEC1 complementation factor)
- TACC1 (transforming acidic coiled-coil containing protein 1)
- FXYD1 (FXYD domain containing ion transport regulator 1)
- ZNF250 (zinc finger protein 250)
- PRRG1 (proline rich and Gla domain 1)
- MAGEB1 (MAGE family member B1)
- CD72 (CD72 molecule)
- TMBIM1 (transmembrane BAX inhibitor motif containing 1)
- ERG28 (ergosterol biosynthesis 28 homolog)
- PIK3CA (phosphatidylinositol-4,5-bisphosphate 3-kinase catalytic subunit alpha)
- SLC22A11 (solute carrier family 22 member 11)
- TANK (TRAF family member associated NFKB activator)
- CALML4 (calmodulin like 4)
- SLC2A9 (solute carrier family 2 member 9)
- DNAJB4 (DnaJ heat shock protein family (Hsp40) member B4)
- NUTF2 (nuclear transport factor 2)
- SH3TC2 (SH3 domain and tetratricopeptide repeats 2)
- FABP3 (fatty acid binding protein 3)
- DHCR7 (7-dehydrocholesterol reductase)
- STT3A (STT3 oligosaccharyltransferase complex catalytic subunit A)
- LOXL3 (lysyl oxidase like 3)
- ITGA7 (integrin subunit alpha 7)
- CASQ2 (calsequestrin 2)
- MAP3K7CL (MAP3K7 C-terminal like)
- SEMA4G (semaphorin 4G)
- STK39 (serine/threonine kinase 39)
- TBL1XR1 (TBL1X/Y related 1)
- FBN1 (fibrillin 1)
- ZFYVE21 (zinc finger FYVE-type containing 21)
- USH1C (USH1 protein network component harmonin)
- SIX5 (SIX homeobox 5)
- EPAS1 (endothelial PAS domain protein 1)
- BLNK (B cell linker)
- ELOVL1 (ELOVL fatty acid elongase 1)
- HLA-DMA (major histocompatibility complex, class II, DM alpha)
- ZBTB16 (zinc finger and BTB domain containing 16)
- STXBP2 (syntaxin binding protein 2)
- TXNIP (thioredoxin interacting protein)
- KMT5A (lysine methyltransferase 5A)
- PGPEP1 (pyroglutamyl-peptidase I)
- CALD1 (caldesmon 1)
- RAB2A (RAB2A, member RAS oncogene family)
- SLC17A5 (solute carrier family 17 member 5)
- RRAS (RAS related)
- CYTH3 (cytohesin 3)
- CDIP1 (cell death inducing p53 target 1)
- FBXW4P1 (F-box and WD repeat domain containing 4 pseudogene 1)
- ASPA (aspartoacylase)
- DES (desmin)
- SYNGR3 (synaptogyrin 3)
- ZFHX3 (zinc finger homeobox 3)
- CNGB1 (cyclic nucleotide gated channel subunit beta 1)
- S100P (S100 calcium binding protein P)
- HNF1A (HNF1 homeobox A)
- COL4A5 (collagen type IV alpha 5 chain)
- DDC (dopa decarboxylase)
- SH2D3C (SH2 domain containing 3C)
- ZNF185 (zinc finger protein 185 with LIM domain)
- PDCD1LG2 (programmed cell death 1 ligand 2)
- IDUA (alpha-L-iduronidase)
- HFE (homeostatic iron regulator)

Decreased expression (85):
SLC25A14 ZDHHC6 GPR19 GNG4 DZANK1 ST8SIA3 NEK11 EFHC1 CD1A RIMS2 NDUFS2 TMEM45A FGR TOX4 SHOX2 TTC9 CACNG3 OARD1 TIAL1 KCNMB2 CDHR1 HEY1 TRPV2 CMTR1 CCDC181
MYO1F NDUFA10 IPCEF1 TWIST1 CRMP1 KIF14 RBM23 CCL22 CCL15 AP3B2 CEP15 MTIF2 ANOS1 NDUFAF5 BCAS3 DDOST NCKAP1L GGCT CDK5RAP3 BEAN1 POLG2 ITGAX PRIM1 PLAAT1 TADA2A
SH3BP4 MYO16 TAGLN3 PIMREG CCNJL IFT70A FOXG1 TCF7 SEZ6L CHKB ARF3 SALL2 CD1B MPPED2 CELF3 TUT7 CDK20 MLPH CYP7B1 SEZ6L2 DLG4 GPRASP1 EXOC3 RPRM NHLH1
ARPC1B MCTS1 SPCS1 C10orf88 RNF144A VGF PEX26 SYP HAUS4 LINC02249
